Gene list: Levobupivacaine (hydrochloride)_SW480
Species: Homo sapiens
Database: Harmonizome dataset Tahoe Therapeutics Tahoe 100M Perturbation Atlas
Description: Levobupivacaine (hydrochloride) perturbation in SW480 cell line (Tahoe Therapeutics)
Set type: drug perturbation
Association: gene-drug perturbation associations by differential expression of gene following drug perturbation
Measurement: gene expression by RNA-seq

Increased expression (100):
NKD1, MKI67, EEF2, RACK1, ROBO1, DSPP, PGK1, PROX1, HSP90AB1, DST, DCBLD2, RBM39, LMO7, SEMA3A, MYH9, ANLN, SF3B1, DIAPH3, OGA, KLF5, ITPR2, AOPEP, ZNF292, STAG2, TMF1,
TGFBR2, TOP2A, ESYT2, WDFY2, LOC112694756, ENO1, RASSF6, NIPBL, KIZ, TEAD1, PLEC, FYN, HNRNPA2B1, RAD21, YWHAE, MGAT5, BRWD3, HMGB2, AHNAK, EFNB2, ITGA2, HSP90B1, MACF1, AFDN, CEMIP2,
AFF4, P4HA1, ZFC3H1, GBE1, AKAP9, UTRN, MAN1A1, ARL6IP1, ABHD2, MORF4L2, TMSB4X, CCDC82, CSNK1A1, CAPRIN1, FOXP1, ITGA6, KRT8, BZW1, MYH10, TMEM123, NPM1, ITGB1, DIS3, H1-0, LDHA,
PRKAA2, HDLBP, PRELID2, GCC2, SPTBN1, HSPA8, MIB1, ZBTB20, KDM5C, CENPF, RPS4X, MALT1, VGLL4, SERINC1, HNRNPA1, ERRFI1, EMP1, PHF3, FLNA, MARCHF6, CANX, CKAP2, PRRC2C, FANCI, MINDY2

Decreased expression (100):
PTMA RPS6 HSP90AA1 TMSB10 SDK1 RPL35A CCND1 CDH13 IMMP2L RPS19 FTL POTEF SLC5A3 HMGA1 VCL PFN1 INTS6 ANO1 MT2A RPL23 MRPS6 RPS23 NSMF SLC2A1 LIMS1
RPLP2 LOC102724023 ZCCHC7 TPT1 ADGRL2 MYO1D TIMP2 ASPH RPL28 EGR1 FLNB RBP1 RPS13 NFAT5 RPL31 RPS21 FRMD5 BCL2L1 RPS11 PKM AGAP1 RPS8 SLC2A3 PPFIBP1 CTNNB1
LRMDA ZFP36L1 SRPK2 RPS25 PCBP2 SMURF2 SMARCC1 SKAP1 GMDS RPS14 ATP1B3 UBAP2 RPS17 RPS29 CHST11 SLC38A2 RPL21 S100A9 WDR43 RPS10 RPS24 CD44 RPS15 WWOX RAD51B
SERPINE1 EIF5B CTDSPL TBL1XR1 LRPPRC ASTN2 TGM2 CCNL1 NOP56 CUX1 RPL36A FTH1 ACTN4 RCOR1 NPAS2 RPS5 FHIT ACTN1 PTMS EGFR PHLDA1 HSPE1 COBL ATP1A4 DOCK9
